Organism: Homo sapiens
Source: Harmonizome dataset CMAP Signatures of Differentially Expressed Genes for Small Molecules
Set type: small molecule perturbation
Association: gene-small molecule associations by differential expression of gene following small molecule perturbation
Measurement: gene expression by microarray

Increased expression (99):
- ACP3 (acid phosphatase 3)
- ADCY7 (adenylate cyclase 7)
- AMPD3 (adenosine monophosphate deaminase 3)
- ANG (angiogenin)
- APOBEC2 (apolipoprotein B mRNA editing enzyme catalytic subunit 2)
- ATAT1 (alpha tubulin acetyltransferase 1)
- ATP6AP2 (ATPase H+ transporting accessory protein 2)
- BST2 (bone marrow stromal cell antigen 2)
- CA4 (carbonic anhydrase 4)
- CALCR (calcitonin receptor)
- CBFA2T2 (CBFA2/RUNX1 partner transcriptional co-repressor 2)
- CHST2 (carbohydrate sulfotransferase 2)
- CLCA1 (chloride channel accessory 1)
- CNN1 (calponin 1)
- CPEB1 (cytoplasmic polyadenylation element binding protein 1)
- CPS1 (carbamoyl-phosphate synthase 1)
- CSRP2 (cysteine and glycine rich protein 2)
- DBF4B (DBF4B-CDC7 kinase regulatory subunit)
- DDIT4 (DNA damage inducible transcript 4)
- DLX2 (distal-less homeobox 2)
- DNAJB1 (DnaJ heat shock protein family (Hsp40) member B1)
- DNAJB4 (DnaJ heat shock protein family (Hsp40) member B4)
- DNAJB5 (DnaJ heat shock protein family (Hsp40) member B5)
- EDNRA (endothelin receptor type A)
- EGF (epidermal growth factor)
- FCGR2A (Fc gamma receptor IIa)
- GGT1 (gamma-glutamyltransferase 1)
- GPT (glutamic--pyruvic transaminase)
- HFE (homeostatic iron regulator)
- HIVEP3 (HIVEP zinc finger 3)
- HSPA1A (heat shock protein family A (Hsp70) member 1A)
- HSPA4L (heat shock protein family A (Hsp70) member 4 like)
- HSPA6 (heat shock protein family A (Hsp70) member 6)
- HSPH1 (heat shock protein family H (Hsp110) member 1)
- HTR1F (5-hydroxytryptamine receptor 1F)
- IL2RB (interleukin 2 receptor subunit beta)
- IL6R (interleukin 6 receptor)
- ING4 (inhibitor of growth family member 4)
- INSR (insulin receptor)
- ITGB3 (integrin subunit beta 3)
- KCNH2 (potassium voltage-gated channel subfamily H member 2)
- KCNJ5 (potassium inwardly rectifying channel subfamily J member 5)
- KIFC3 (kinesin family member C3)
- KLK12 (kallikrein related peptidase 12)
- LDB3 (LIM domain binding 3)
- MDM2 (MDM2 proto-oncogene)
- MLLT11 (MLLT11 transcription factor 7 cofactor)
- MORC1 (MORC family CW-type zinc finger 1)
- MPPE1 (metallophosphoesterase 1)
- NMBR (neuromedin B receptor)
- NPHS2 (NPHS2 stomatin family member, podocin)
- P4HA2 (prolyl 4-hydroxylase subunit alpha 2)
- PCDHGA10 (protocadherin gamma subfamily A, 10)
- PDE4DIP (phosphodiesterase 4D interacting protein)
- PEG3 (paternally expressed 3)
- PGF (placental growth factor)
- PLA2G3 (phospholipase A2 group III)
- PNPLA3 (patatin like domain 3, 1-acylglycerol-3-phosphate O-acyltransferase)
- POPDC3 (popeye domain cAMP effector 3)
- PQBP1 (polyglutamine binding protein 1)
- PRB1 (proline rich protein BstNI subfamily 1)
- PSMB1 (proteasome 20S subunit beta 1)
- PTCRA (pre T cell antigen receptor alpha)
- PTGER1 (prostaglandin E receptor 1)
- PTGER3 (prostaglandin E receptor 3)
- PTGIS (prostaglandin I2 synthase)
- PXDC1 (PX domain containing 1)
- RAB3GAP2 (RAB3 GTPase activating non-catalytic protein subunit 2)
- RETN (resistin)
- RFPL2 (ret finger protein like 2)
- RGS2 (regulator of G protein signaling 2)
- RPLP2 (ribosomal protein lateral stalk subunit P2)
- SAMD4A (sterile alpha motif domain containing 4A)
- SCARF1 (scavenger receptor class F member 1)
- SEL1L (SEL1L adaptor subunit of SYVN1 ubiquitin ligase)
- SERPINH1 (serpin family H member 1)
- SH2D3A (SH2 domain containing 3A)
- SH3BGR (SH3 domain binding glutamate rich protein)
- SLC15A1 (solute carrier family 15 member 1)
- SLC7A11 (solute carrier family 7 member 11)
- SNHG14 (small nucleolar RNA host gene 14)
- SPOCK2 (SPARC (osteonectin), cwcv and kazal like domains proteoglycan 2)
- STS (steroid sulfatase)
- TBX3 (T-box transcription factor 3)
- TENT5C (terminal nucleotidyltransferase 5C)
- THSD4 (thrombospondin type 1 domain containing 4)
- TIMP3 (TIMP metallopeptidase inhibitor 3)
- TNFSF9 (TNF superfamily member 9)
- TNK2 (tyrosine kinase non receptor 2)
- TRAC (T cell receptor alpha constant)
- TRD (T cell receptor delta locus)
- TRPM2 (transient receptor potential cation channel subfamily M member 2)
- TTLL7 (tubulin tyrosine ligase like 7)
- TUBA3C (tubulin alpha 3c)
- UPK1B (uroplakin 1B)
- YY2 (YY2 transcription factor)
- ZNF10 (zinc finger protein 10)
- ZNF227 (zinc finger protein 227)
- ZNF235 (zinc finger protein 235)

Decreased expression (99):
- RIC8B (RIC8 guanine nucleotide exchange factor B)
- DUSP2 (dual specificity phosphatase 2)
- ACKR3 (atypical chemokine receptor 3)
- ANP32A-IT1 (ANP32A intronic transcript 1)
- CYP26A1 (cytochrome P450 family 26 subfamily A member 1)
- ZNF286A (zinc finger protein 286A)
- RGS16 (regulator of G protein signaling 16)
- MTHFSD (methenyltetrahydrofolate synthetase domain containing)
- IL17RB (interleukin 17 receptor B)
- SLC44A1 (solute carrier family 44 member 1)
- MVD (mevalonate diphosphate decarboxylase)
- PGCKA1 (PDCD10 and GCKIII kinases associated 1)
- LINC00339 (long independently transcribed non-coding RNA 339)
- ERMAP (erythroblast membrane associated protein (Scianna blood group))
- SLC25A23 (solute carrier family 25 member 23)
- SYT17 (synaptotagmin 17)
- METTL1 (methyltransferase 1, tRNA methylguanosine)
- USB1 (U6 snRNA biogenesis phosphodiesterase 1)
- TRIB1 (tribbles pseudokinase 1)
- ZBED1 (zinc finger BED-type containing 1)
- ITPKB (inositol-trisphosphate 3-kinase B)
- SLC9A8 (solute carrier family 9 member A8)
- BAHCC1 (BAH domain and coiled-coil containing 1)
- ID1 (inhibitor of DNA binding 1)
- CUL9 (cullin 9)
- MNT (MAX network transcriptional repressor)
- SLC6A14 (solute carrier family 6 member 14)
- FOXRED2 (FAD dependent oxidoreductase domain containing 2)
- TMEM62 (transmembrane protein 62)
- PMS1 (PMS1 homolog 1, mismatch repair system component)
- SACS (sacsin molecular chaperone)
- PUS1 (pseudouridine synthase 1)
- LYPD1 (LY6/PLAUR domain containing 1)
- SEMA4C (semaphorin 4C)
- PPP1R13B (protein phosphatase 1 regulatory subunit 13B)
- FSTL3 (follistatin like 3)
- CDR2L (cerebellar degeneration related protein 2 like)
- VGF (VGF nerve growth factor inducible)
- RPL23AP32 (ribosomal protein L23a pseudogene 32)
- LINC00115 (long independently transcribed non-coding RNA 115)
- TRMT61B (tRNA methyltransferase 61B)
- RECQL4 (RecQ like helicase 4)
- IER2 (immediate early response 2)
- RHPN1-AS1 (RHPN1 antisense RNA 1)
- ANKRD36 (ankyrin repeat domain 36)
- MAP3K20 (mitogen-activated protein kinase kinase kinase 20)
- TMA16 (translation machinery associated 16 homolog)
- NFKBIA (NFKB inhibitor alpha)
- KLF10 (KLF transcription factor 10)
- AXIN1 (axin 1)
- NUDT6 (nudix hydrolase 6)
- ALDH1A3 (aldehyde dehydrogenase 1 family member A3)
- KLF11 (KLF transcription factor 11)
- GPR19 (G protein-coupled receptor 19)
- PCYOX1L (prenylcysteine oxidase 1 like)
- ZNF747 (zinc finger protein 747)
- CSTF3 (cleavage stimulation factor subunit 3)
- ZNF862 (zinc finger protein 862)
- SLC35C1 (solute carrier family 35 member C1)
- AOPEP (aminopeptidase O (putative))
- DNMBP (dynamin binding protein)
- SYTL2 (synaptotagmin like 2)
- CA5BP1 (carbonic anhydrase 5B pseudogene 1)
- EMSY (EMSY transcriptional repressor, BRCA2 interacting)
- CFAP44 (cilia and flagella associated protein 44)
- MOGS (mannosyl-oligosaccharide glucosidase)
- LSM14B (LSM family member 14B)
- ADGRE5 (adhesion G protein-coupled receptor E5)
- RAB3IL1 (RAB3A interacting protein like 1)
- MOAP1 (modulator of apoptosis 1)
- ZDHHC11 (zDHHC palmitoyltransferase 11)
- PRKCD (protein kinase C delta)
- ERCC4 (ERCC excision repair 4, endonuclease catalytic subunit)
- SMAD7 (SMAD family member 7)
- EGR3 (early growth response 3)
- CENPT (centromere protein T)
- ZSCAN5A (zinc finger and SCAN domain containing 5A)
- ZXDC (ZXD family zinc finger C)
- C1orf56 (chromosome 1 open reading frame 56)
- NPY5R (neuropeptide Y receptor Y5)
- BCL11B (BCL11 transcription factor B)
- SCO2 (synthesis of cytochrome C oxidase 2)
- CCNO (cyclin O)
- CYP1A1 (cytochrome P450 family 1 subfamily A member 1)
- HOXA4 (homeobox A4)
- F8 (coagulation factor VIII)
- GFOD1 (Gfo/Idh/MocA-like oxidoreductase domain containing 1)
- MYC (MYC proto-oncogene, bHLH transcription factor)
- LIN7A (lin-7 cell polarity scaffold A)
- DZANK1 (double zinc ribbon and ankyrin repeat domains 1)
- CD302 (CD302 molecule)
- RASGRP1 (RAS guanyl releasing protein 1)
- RAPGEFL1 (Rap guanine nucleotide exchange factor like 1)
- LZTS3 (leucine zipper tumor suppressor family member 3)
- P2RY2 (purinergic receptor P2Y2)
- SHROOM2 (shroom family member 2)
- FBRS (fibrosin)
- GNAZ (G protein subunit alpha z)
- PGBD5 (piggyBac transposable element derived 5)

Gene set: tanespimycin-5586
